Organism: Homo sapiens
Source: Harmonizome dataset Tahoe Therapeutics Tahoe 100M Perturbation Atlas
Set type: drug perturbation
Association: gene-drug perturbation associations by differential expression of gene following drug perturbation
Measurement: gene expression by RNA-seq

Increased expression (100):
- VIM (vimentin)
- VEGFA (vascular endothelial growth factor A)
- HNRNPA1 (heterogeneous nuclear ribonucleoprotein A1)
- HNRNPA2B1 (heterogeneous nuclear ribonucleoprotein A2/B1)
- CANX (calnexin)
- CRIM1 (cysteine rich transmembrane BMP regulator 1)
- TMSB4X (thymosin beta 4 X-linked)
- SAMD4A (sterile alpha motif domain containing 4A)
- UTRN (utrophin)
- HSP90AB1 (heat shock protein 90 alpha family class B member 1)
- FLNA (filamin A)
- HNRNPU (heterogeneous nuclear ribonucleoprotein U)
- DSCAM (DS cell adhesion molecule)
- SPTAN1 (spectrin alpha, non-erythrocytic 1)
- CTBP2 (C-terminal binding protein 2)
- EZR (ezrin)
- HSPA8 (heat shock protein family A (Hsp70) member 8)
- APLP2 (amyloid beta precursor like protein 2)
- AHNAK (AHNAK nucleoprotein)
- ERO1A (endoplasmic reticulum oxidoreductase 1 alpha)
- SOX4 (SRY-box transcription factor 4)
- PKM (pyruvate kinase M1/2)
- ZMIZ1 (zinc finger MIZ-type containing 1)
- SLC2A3 (solute carrier family 2 member 3)
- PDK4 (pyruvate dehydrogenase kinase 4)
- PLOD2 (procollagen-lysine,2-oxoglutarate 5-dioxygenase 2)
- LDHA (lactate dehydrogenase A)
- MEST (mesoderm specific transcript)
- DDIT4 (DNA damage inducible transcript 4)
- MYOF (myoferlin)
- HSP90AA1 (heat shock protein 90 alpha family class A member 1)
- BCOR (BCL6 corepressor)
- HIVEP2 (HIVEP zinc finger 2)
- HSPD1 (heat shock protein family D (Hsp60) member 1)
- NDRG1 (N-myc downstream regulated 1)
- RPS4X (ribosomal protein S4 X-linked)
- RHOA (ras homolog family member A)
- DNAJC5 (DnaJ heat shock protein family (Hsp40) member C5)
- SPTBN1 (spectrin beta, non-erythrocytic 1)
- IGF2BP3 (insulin like growth factor 2 mRNA binding protein 3)
- NCOR2 (nuclear receptor corepressor 2)
- P4HA2 (prolyl 4-hydroxylase subunit alpha 2)
- TPI1 (triosephosphate isomerase 1)
- ESYT2 (extended synaptotagmin 2)
- P4HA1 (prolyl 4-hydroxylase subunit alpha 1)
- LOXL2 (lysyl oxidase like 2)
- SRRM2 (serine/arginine repetitive matrix 2)
- NPM1 (nucleophosmin 1)
- MACF1 (microtubule actin crosslinking factor 1)
- SUPT6H (SPT6 homolog, histone chaperone and transcription elongation factor)
- CEP250 (centrosomal protein 250)
- BNIP3L (BCL2 interacting protein 3 like)
- H1-2 (H1.2 linker histone, cluster member)
- TNS3 (tensin 3)
- UBR4 (ubiquitin protein ligase E3 component n-recognin 4)
- OGA (O-GlcNAcase)
- DDX3X (DEAD-box helicase 3 X-linked)
- PPP1R15A (protein phosphatase 1 regulatory subunit 15A)
- HNRNPH1 (heterogeneous nuclear ribonucleoprotein H1)
- PDIA4 (protein disulfide isomerase family A member 4)
- HDLBP (high density lipoprotein binding protein)
- TLN1 (talin 1)
- EIF4G1 (eukaryotic translation initiation factor 4 gamma 1)
- DST (dystonin)
- CHD3 (chromodomain helicase DNA binding protein 3)
- XPO1 (exportin 1)
- INTS6 (integrator complex subunit 6)
- MALSU1 (mitochondrial assembly of ribosomal large subunit 1)
- ZSWIM6 (zinc finger SWIM-type containing 6)
- BBX (BBX high mobility group box domain containing)
- MCL1 (MCL1 apoptosis regulator, BCL2 family member)
- EEF2 (eukaryotic translation elongation factor 2)
- NFE2L1 (NFE2 like bZIP transcription factor 1)
- CENPF (centromere protein F)
- KIF1B (kinesin family member 1B)
- NSD3 (nuclear receptor binding SET domain protein 3)
- GNPDA1 (glucosamine-6-phosphate deaminase 1)
- NUMA1 (nuclear mitotic apparatus protein 1)
- TPM4 (tropomyosin 4)
- HYOU1 (hypoxia up-regulated 1)
- MYH9 (myosin heavy chain 9)
- IRF2BP2 (interferon regulatory factor 2 binding protein 2)
- SSBP3 (single stranded DNA binding protein 3)
- CTNND1 (catenin delta 1)
- MBNL2 (muscleblind like splicing regulator 2)
- PDE4B (phosphodiesterase 4B)
- WWC2 (WW and C2 domain containing 2)
- STAG2 (STAG2 cohesin complex component)
- ENO1 (enolase 1)
- KDM5C (lysine demethylase 5C)
- RPL4 (ribosomal protein L4)
- CTNNA1 (catenin alpha 1)
- UBC (ubiquitin C)
- NASP (nuclear autoantigenic sperm protein)
- SIK3 (SIK family kinase 3)
- EEF1G (eukaryotic translation elongation factor 1 gamma)
- ATP6V1H (ATPase H+ transporting V1 subunit H)
- ACSL3 (acyl-CoA synthetase long chain family member 3)
- ADAR (adenosine deaminase RNA specific)
- PLEKHA7 (pleckstrin homology domain containing A7)

Decreased expression (100):
PRKG1, TPK1, SEPTIN11, IMMP2L, MEOX2, MKLN1, DLG1, ZEB1, ZFAND3, AP3B1, ITGAV, COL1A2, FUT8, SRPK2, PDGFC, B3GALT1, RPLP1, NFIA, NBEA, KAZN, RPL35A, JMJD1C, TSHZ2, KMT2C, CALD1,
FTL, GAPDH, RPS12, MMP16, RPS24, CMSS1, UBE2D2, CENPE, FER, PCM1, QKI, CLINT1, MIPOL1, PPP1R9A, ANKRD17, RHEB, OLA1, ATP8A1, UBR3, ARID2, MAML2, RPS6, EYA1, USP3, ENAH,
PNISR, WTAP, KLHDC10, RFX7, RHOBTB3, THSD4, AKAP9, RFC3, THOC2, PELI1, RPL36, MNAT1, TPT1, B2M, RPL37A, NIPBL, DHX15, ANKIB1, RNF145, RNF130, GULP1, RPLP2, TCERG1, COL4A5, TMSB10,
RPL26, MAGED1, RPL37, ADNP, PHF14, ZBTB20, RTN4, HMGA2, TEAD1, HDAC8, FBXO11, WRN, HIF1A, TTC28, ITGB1, TIMP1, RPL34, COMMD10, TNPO1, PIAS1, CADM2, EPB41L2, SSBP2, ETNK1, GLS2

Gene set: Elimusertib hydrochloride_AN3 CA
Elimusertib hydrochloride perturbation in AN3 CA cell line (Tahoe Therapeutics)
